# CPC012 VCAP 24H-pd 00735-10.0

Organism: Homo sapiens
Source: Enrichr library LINCS L1000 Chem Pert
Set type: genes differentially expressed after treatment with a drug or compound
Resource: https://clue.io/

Up-regulated or higher (9):
ASGR2, CNOT4, DHX9, ETS2, GYS1, HHLA1, LPGAT1, ZXDB, ZXDC

Down-regulated or lower (7):
- HAVCR1 (hepatitis A virus cellular receptor 1)
- NRG1 (neuregulin 1)
- KDM6A (lysine demethylase 6A)
- NR3C1 (nuclear receptor subfamily 3 group C member 1)
- DTNA (dystrobrevin alpha)
- CDH6 (cadherin 6)
- CASP1 (caspase 1)
